# CPC006 A549 6H-BRD-K15563106-177.6

Organism: Homo sapiens
Source: Enrichr library LINCS L1000 Chem Pert
Set type: genes differentially expressed after treatment with a drug or compound
Resource: https://clue.io/

Up-regulated or higher (127):
- IL1R1 (interleukin 1 receptor type 1)
- ZZEF1 (zinc finger ZZ-type and EF-hand domain containing 1)
- SOS2 (SOS Ras/Rho guanine nucleotide exchange factor 2)
- ADCY9 (adenylate cyclase 9)
- HSP90B1 (heat shock protein 90 beta family member 1)
- BCL6 (BCL6 transcription repressor)
- APOE (apolipoprotein E)
- GNG5 (G protein subunit gamma 5)
- ZSCAN16 (zinc finger and SCAN domain containing 16)
- ELF5 (E74 like ETS transcription factor 5)
- RAD50 (RAD50 double strand break repair protein)
- CLDN7 (claudin 7)
- CCR1 (C-C motif chemokine receptor 1)
- ANXA2P1 (annexin A2 pseudogene 1)
- ALG12 (ALG12 alpha-1,6-mannosyltransferase)
- H2BC4 (H2B clustered histone 4)
- GREM2 (gremlin 2, DAN family BMP antagonist)
- CLCNKB (chloride voltage-gated channel Kb)
- TBC1D16 (TBC1 domain family member 16)
- PRPF18 (pre-mRNA processing factor 18)
- CD80 (CD80 molecule)
- WDR26 (WD repeat domain 26)
- ANXA2P2 (annexin A2 pseudogene 2)
- NRSN2 (neurensin 2)
- ZPBP (zona pellucida binding protein)
- CD24 (CD24 molecule)
- KCNK15 (potassium two pore domain channel subfamily K member 15)
- ZNF839 (zinc finger protein 839)
- ZNF821 (zinc finger protein 821)
- ARSD (arylsulfatase D)
- HNF4G (hepatocyte nuclear factor 4 gamma)
- CCDC91 (coiled-coil domain containing 91)
- PIP (prolactin induced protein)
- ALPK1 (alpha kinase 1)
- ZNRF4 (zinc and ring finger 4)
- CAPN10 (calpain 10)
- SPAG1 (sperm associated antigen 1)
- CCDC59 (coiled-coil domain containing 59)
- PRCP (prolylcarboxypeptidase)
- KAZN (kazrin, periplakin interacting protein)
- ARHGAP11A (Rho GTPase activating protein 11A)
- PPP1R10 (protein phosphatase 1 regulatory subunit 10)
- ABI3BP (ABI family member 3 binding protein)
- NPRL3 (NPR3 like, GATOR1 complex subunit)
- STIMATE (STIM activating enhancer)
- TAF5 (TATA-box binding protein associated factor 5)
- ZNF586 (zinc finger protein 586)
- CEP104 (centrosomal protein 104)
- ATOSB (atos homolog B)
- SLC1A4 (solute carrier family 1 member 4)
- OR7E47P (olfactory receptor family 7 subfamily E member 47 pseudogene)
- ZP2 (zona pellucida glycoprotein 2)
- CIB2 (calcium and integrin binding family member 2)
- MELK (maternal embryonic leucine zipper kinase)
- ATP1A1 (ATPase Na+/K+ transporting subunit alpha 1)
- TM4SF1 (transmembrane 4 L six family member 1)
- ZNHIT1 (zinc finger HIT-type containing 1)
- PIGF (phosphatidylinositol glycan anchor biosynthesis class F)
- LDLRAP1 (low density lipoprotein receptor adaptor protein 1)
- EI24 (EI24 autophagy associated transmembrane protein)
- SLC5A6 (solute carrier family 5 member 6)
- CYP2A7P1 (cytochrome P450 family 2 subfamily A member 7 pseudogene 1)
- BCLAF1 (BCL2 associated transcription factor 1)
- ITIH3 (inter-alpha-trypsin inhibitor heavy chain 3)
- EN1 (engrailed homeobox 1)
- ZYX (zyxin)
- ATXN2L (ataxin 2 like)
- ATP8B2 (ATPase phospholipid transporting 8B2)
- ARHGAP33 (Rho GTPase activating protein 33)
- ZRSR2 (zinc finger CCCH-type, RNA binding motif and serine/arginine rich 2)
- IRF5 (interferon regulatory factor 5)
- HNF4A (hepatocyte nuclear factor 4 alpha)
- DUSP7 (dual specificity phosphatase 7)
- SHTN1 (shootin 1)
- DICER1 (dicer 1, ribonuclease III)
- ATXN10 (ataxin 10)
- ARID5B (AT-rich interaction domain 5B)
- ADSS2 (adenylosuccinate synthase 2)
- AQP1 (aquaporin 1 (Colton blood group))
- CLN8 (CLN8 transmembrane ER and ERGIC protein)
- NRXN2 (neurexin 2)
- ODR4 (odr-4 GPCR localization factor homolog)
- PGR (progesterone receptor)
- IFT81 (intraflagellar transport 81)
- COLGALT2 (collagen beta(1-O)galactosyltransferase 2)
- BAX (BCL2 associated X, apoptosis regulator)
- UTP14A (UTP14A small subunit processome component)
- UGDH (UDP-glucose 6-dehydrogenase)
- NOS3 (nitric oxide synthase 3)
- ITPR1 (inositol 1,4,5-trisphosphate receptor type 1)
- ANXA11 (annexin A11)
- PGGT1B (protein geranylgeranyltransferase type I subunit beta)
- TAF1A (TATA-box binding protein associated factor, RNA polymerase I subunit A)
- HUS1 (HUS1 checkpoint clamp component)
- ATF5 (activating transcription factor 5)
- POLR1HASP (POLR1H antisense, pseudogene)
- LILRB3 (leukocyte immunoglobulin like receptor B3)
- AURKA (aurora kinase A)
- B4GALNT1 (beta-1,4-N-acetyl-galactosaminyltransferase 1)
- C11orf71 (chromosome 11 open reading frame 71)
- ETF1 (eukaryotic translation termination factor 1)
- NRTN (neurturin)
- PRPSAP2 (phosphoribosyl pyrophosphate synthetase associated protein 2)
- NOP14-AS1 (NOP14 antisense RNA 1)
- P4HA2 (prolyl 4-hydroxylase subunit alpha 2)
- KPNA3 (karyopherin subunit alpha 3)
- ZNF93 (zinc finger protein 93)
- ATP2B3 (ATPase plasma membrane Ca2+ transporting 3)
- ABI2 (abl interactor 2)
- HUNK (hormonally up-regulated Neu-associated kinase)
- PHKB (phosphorylase kinase regulatory subunit beta)
- CADM4 (cell adhesion molecule 4)
- PIP4K2A (phosphatidylinositol-5-phosphate 4-kinase type 2 alpha)
- TBC1D1 (TBC1 domain family member 1)
- GCLC (glutamate-cysteine ligase catalytic subunit)
- IGHM (immunoglobulin heavy constant mu)
- KDR (kinase insert domain receptor)
- HSPH1 (heat shock protein family H (Hsp110) member 1)
- ABHD6 (abhydrolase domain containing 6, acylglycerol lipase)
- GAPDH (glyceraldehyde-3-phosphate dehydrogenase)
- ZNF84 (zinc finger protein 84)
- ITGB5 (integrin subunit beta 5)
- ARHGAP35 (Rho GTPase activating protein 35)
- EZH2 (enhancer of zeste 2 polycomb repressive complex 2 subunit)
- APOOL (apolipoprotein O like)
- LMX1B (LIM homeobox transcription factor 1 beta)
- KIRREL1 (kirre like nephrin family adhesion molecule 1)

Down-regulated or lower (140):
- RXYLT1 (ribitol xylosyltransferase 1)
- NOSIP (nitric oxide synthase interacting protein)
- CUL9 (cullin 9)
- NNT (nicotinamide nucleotide transhydrogenase)
- CHRNA5 (cholinergic receptor nicotinic alpha 5 subunit)
- AGRP (agouti related neuropeptide)
- ELK4 (ETS transcription factor ELK4)
- CLCA2 (chloride channel accessory 2)
- ENSA (endosulfine alpha)
- USP14 (ubiquitin specific peptidase 14)
- MYRF (myelin regulatory factor)
- ACSL1 (acyl-CoA synthetase long chain family member 1)
- EXOSC4 (exosome component 4)
- CHEK2 (checkpoint kinase 2)
- PTPN13 (protein tyrosine phosphatase non-receptor type 13)
- CACNA1I (calcium voltage-gated channel subunit alpha1 I)
- PSMD9 (proteasome 26S subunit, non-ATPase 9)
- ANO1 (anoctamin 1)
- NUS1P3 (NUS1 pseudogene 3)
- COMMD4 (COMM domain containing 4)
- CDHR1 (cadherin related family member 1)
- HAUS7 (HAUS augmin like complex subunit 7)
- PCM1 (pericentriolar material 1)
- BPIFA1 (BPI fold containing family A member 1)
- PHKG2 (phosphorylase kinase catalytic subunit gamma 2)
- CPD (carboxypeptidase D)
- SEC61A2 (SEC61 translocon subunit alpha 2)
- ADD3 (adducin 3)
- CNDP2 (carnosine dipeptidase 2)
- GTF2E2 (general transcription factor IIE subunit 2)
- ACAP1 (ArfGAP with coiled-coil, ankyrin repeat and PH domains 1)
- HDC (histidine decarboxylase)
- FOXA2 (forkhead box A2)
- KRT31 (keratin 31)
- TIMP2 (TIMP metallopeptidase inhibitor 2)
- GYG2 (glycogenin 2)
- KIF20A (kinesin family member 20A)
- FGF20 (fibroblast growth factor 20)
- GAS2 (growth arrest specific 2)
- MAPKAPK2 (MAPK activated protein kinase 2)
- GTF3C2 (general transcription factor IIIC subunit 2)
- TGM1 (transglutaminase 1)
- DENND4C (DENN domain containing 4C)
- CYLD (CYLD lysine 63 deubiquitinase)
- AICDA (activation induced cytidine deaminase)
- ATF6 (activating transcription factor 6)
- COG7 (component of oligomeric golgi complex 7)
- CACNA1S (calcium voltage-gated channel subunit alpha1 S)
- ARID3B (AT-rich interaction domain 3B)
- ARHGAP25 (Rho GTPase activating protein 25)
- CHN2 (chimerin 2)
- RECK (reversion inducing cysteine rich protein with kazal motifs)
- NMT1 (N-myristoyltransferase 1)
- CALML4 (calmodulin like 4)
- CST5 (cystatin D)
- FUCA1 (alpha-L-fucosidase 1)
- ARHGAP33 (Rho GTPase activating protein 33)
- ANO2 (anoctamin 2)
- ARL4D (ARF like GTPase 4D)
- VPS28 (VPS28 subunit of ESCRT-I)
- NRAS (NRAS proto-oncogene, GTPase)
- SPAG7 (sperm associated antigen 7)
- PPID (peptidylprolyl isomerase D)
- SMC4 (structural maintenance of chromosomes 4)
- CDK6 (cyclin dependent kinase 6)
- AHSP (alpha hemoglobin stabilizing protein)
- BDH1 (3-hydroxybutyrate dehydrogenase 1)
- CYP4A11 (cytochrome P450 family 4 subfamily A member 11)
- CPVL (carboxypeptidase vitellogenic like)
- ATP2C1 (ATPase secretory pathway Ca2+ transporting 1)
- B3GALT1 (beta-1,3-galactosyltransferase 1)
- CPNE1 (copine 1)
- ADORA1 (adenosine A1 receptor)
- ICAM3 (intercellular adhesion molecule 3)
- CSPP1 (centrosome and spindle pole associated protein 1)
- GRAMD1C (GRAM domain containing 1C)
- FCAR (Fc alpha receptor)
- CCT8 (chaperonin containing TCP1 subunit 8)
- BABAM2 (BRISC and BRCA1 A complex member 2)
- CREB1 (cAMP responsive element binding protein 1)
- WASHC5 (WASH complex subunit 5)
- HBB (hemoglobin subunit beta)
- EGR4 (early growth response 4)
- SLC35A1 (solute carrier family 35 member A1)
- CYP2A7 (cytochrome P450 family 2 subfamily A member 7)
- GINS3 (GINS complex subunit 3)
- PRKAR1B (protein kinase cAMP-dependent type I regulatory subunit beta)
- CPM (carboxypeptidase M)
- COL4A5 (collagen type IV alpha 5 chain)
- AGPAT4 (1-acylglycerol-3-phosphate O-acyltransferase 4)
- CADM4 (cell adhesion molecule 4)
- ADAM28 (ADAM metallopeptidase domain 28)
- ACHE (acetylcholinesterase (Yt blood group))
- CDC25B (cell division cycle 25B)
- DIAPH1 (diaphanous related formin 1)
- CLU (clusterin)
- DELEC1 (deleted in esophageal cancer 1)
- GGTLC2 (gamma-glutamyltransferase light chain 2)
- IPO13 (importin 13)
- DSP (desmoplakin)
- SPR (sepiapterin reductase)
- MSH6 (mutS homolog 6)
- DHFR (dihydrofolate reductase)
- USP6NL (USP6 N-terminal like)
- SKP1 (S-phase kinase associated protein 1)
- AKR1B10 (aldo-keto reductase family 1 member B10)
- CEP68 (centrosomal protein 68)
- CTNNA3 (catenin alpha 3)
- CALU (calumenin)
- EED (embryonic ectoderm development)
- ADAMTS7 (ADAM metallopeptidase with thrombospondin type 1 motif 7)
- APPBP2 (amyloid beta precursor protein binding protein 2)
- AOC1 (amine oxidase copper containing 1)
- GTF2IRD1 (GTF2I repeat domain containing 1)
- CADPS (calcium dependent secretion activator)
- PIK3R4 (phosphoinositide-3-kinase regulatory subunit 4)
- CACNA2D1 (calcium voltage-gated channel auxiliary subunit alpha2delta 1)
- CCND3 (cyclin D3)
- PGAP4 (post-GPI attachment to proteins GalNAc transferase 4)
- ATF4 (activating transcription factor 4)
- DMAC2L (distal membrane arm assembly component 2 like)
- C3 (complement C3)
- C6orf62 (chromosome 6 open reading frame 62)
- LIPA (lipase A, lysosomal acid type)
- TUBB6 (tubulin beta 6 class V)
- PSMD2 (proteasome 26S subunit ubiquitin receptor, non-ATPase 2)
- DEPDC5 (DEP domain containing 5, GATOR1 subcomplex subunit)
- ZNF274 (zinc finger protein 274)
- METRN (meteorin, glial cell differentiation regulator)
- COL4A6 (collagen type IV alpha 6 chain)
- UBE2J1 (ubiquitin conjugating enzyme E2 J1)
- ACTL7A (actin like 7A)
- ADAM23 (ADAM metallopeptidase domain 23)
- MIA2 (MIA SH3 domain ER export factor 2)
- HMG20B (high mobility group 20B)
- FAM149A (family with sequence similarity 149 member A)
- NGRN (neugrin, neurite outgrowth associated)
- DAP (death associated protein)
- GALE (UDP-galactose-4-epimerase)
- STAT3 (signal transducer and activator of transcription 3)
